BRD-K67868012_PI-103_SKBR3_24_h_3.33_um
Homo sapiens, Harmonizome dataset LINCS L1000 CMAP Signatures of Differentially Expressed Genes for Small Molecules

Set type: small molecule perturbation
Association: gene-small molecule associations by differential expression of gene following small molecule perturbation
Measurement: gene expression by L1000 assay

Increased expression (101):
- 1060P11.3
- ABCG1 (ATP binding cassette subfamily G member 1)
- ACTA2 (actin alpha 2, smooth muscle)
- AGR2 (anterior gradient 2, protein disulphide isomerase family member)
- AMIGO2 (adhesion molecule with Ig like domain 2)
- ATP2A3 (ATPase sarcoplasmic/endoplasmic reticulum Ca2+ transporting 3)
- BCAS3 (BCAS3 microtubule associated cell migration factor)
- CANT1 (calcium activated nucleotidase 1)
- CAPN1 (calpain 1)
- CBLB (Cbl proto-oncogene B)
- CD55 (CD55 molecule (Cromer blood group))
- CEACAM5 (CEA cell adhesion molecule 5)
- CEACAM6 (CEA cell adhesion molecule 6)
- CIRBP (cold inducible RNA binding protein)
- CRIP1 (cysteine rich protein 1)
- CRISP3 (cysteine rich secretory protein 3)
- CRTAP (cartilage associated protein)
- CSNK1A1 (casein kinase 1 alpha 1)
- CST1 (cystatin SN)
- CST3 (cystatin C)
- CTDSP2 (CTD small phosphatase 2)
- CYTH1 (cytohesin 1)
- DDB2 (damage specific DNA binding protein 2)
- DEPTOR (DEP domain containing MTOR interacting protein)
- DGLUCY (D-glutamate cyclase)
- EEF1A2 (eukaryotic translation elongation factor 1 alpha 2)
- EIF2S3 (eukaryotic translation initiation factor 2 subunit gamma)
- EIF3D (eukaryotic translation initiation factor 3 subunit D)
- EIF3L (eukaryotic translation initiation factor 3 subunit L)
- EIF4B (eukaryotic translation initiation factor 4B)
- ELF3 (E74 like ETS transcription factor 3)
- ERBB3 (erb-b2 receptor tyrosine kinase 3)
- EXPH5 (exophilin 5)
- FCGBP (Fc gamma binding protein)
- FOXO3 (forkhead box O3)
- FXYD3 (FXYD domain containing ion transport regulator 3)
- GALNT6 (polypeptide N-acetylgalactosaminyltransferase 6)
- GALNT7 (polypeptide N-acetylgalactosaminyltransferase 7)
- GARRE1 (granule associated Rac and RHOG effector 1)
- GLUL (glutamate-ammonia ligase)
- GRN (granulin precursor)
- HADHA (hydroxyacyl-CoA dehydrogenase trifunctional multienzyme complex subunit alpha)
- HBP1 (HMG-box transcription factor 1)
- HNRNPA1 (heterogeneous nuclear ribonucleoprotein A1)
- IFI27 (interferon alpha inducible protein 27)
- IFITM1 (interferon induced transmembrane protein 1)
- IFITM2 (interferon induced transmembrane protein 2)
- IGBP1 (immunoglobulin binding protein 1)
- IL10RB (interleukin 10 receptor subunit beta)
- IRS1 (insulin receptor substrate 1)
- ITPR3 (inositol 1,4,5-trisphosphate receptor type 3)
- KAT6B (lysine acetyltransferase 6B)
- KCNN4 (potassium calcium-activated channel subfamily N member 4)
- KDM5B (lysine demethylase 5B)
- KRT19 (keratin 19)
- LCN2 (lipocalin 2)
- LGALS1 (galectin 1)
- LXN (latexin)
- MAFF (MAF bZIP transcription factor F)
- MLPH (melanophilin)
- MTUS1 (microtubule associated scaffold protein 1)
- MUC5B (mucin 5B, oligomeric mucus/gel-forming)
- MVP (major vault protein)
- MXRA5 (matrix remodeling associated 5)
- MYLIP (myosin regulatory light chain interacting protein)
- NBR1 (NBR1 autophagy cargo receptor)
- NCK2 (NCK adaptor protein 2)
- NET1 (neuroepithelial cell transforming 1)
- NOP53 (NOP53 ribosome biogenesis factor)
- NR4A2 (nuclear receptor subfamily 4 group A member 2)
- PALLD (palladin, cytoskeletal associated protein)
- PAN2 (poly(A) specific ribonuclease subunit PAN2)
- POLR1D (RNA polymerase I and III subunit D)
- RAP1GAP2 (RAP1 GTPase activating protein 2)
- RGS10 (regulator of G protein signaling 10)
- RNASET2 (ribonuclease T2)
- S100P (S100 calcium binding protein P)
- SAT1 (spermidine/spermine N1-acetyltransferase 1)
- SELENBP1 (selenium binding protein 1)
- SESN1 (sestrin 1)
- SLC35A3 (solute carrier family 35 member A3)
- SLC44A4 (solute carrier family 44 member 4)
- SLC67A1 (solute carrier family 67 member 1)
- SNHG32 (small nucleolar RNA host gene 32)
- SORL1 (sortilin related receptor 1)
- SPDEF (SAM pointed domain containing ETS transcription factor)
- SPTLC2 (serine palmitoyltransferase long chain base subunit 2)
- SULT1A1 (sulfotransferase family 1A member 1)
- TCN1 (transcobalamin 1)
- TMC5 (transmembrane channel like 5)
- TMEM63A (transmembrane protein 63A)
- TNFSF10 (TNF superfamily member 10)
- TOX3 (TOX high mobility group box family member 3)
- TPM2 (tropomyosin 2)
- TRAF5 (TNF receptor associated factor 5)
- TSPAN1 (tetraspanin 1)
- TSPAN4 (tetraspanin 4)
- TXNIP (thioredoxin interacting protein)
- VPS28 (VPS28 subunit of ESCRT-I)
- ZKSCAN1 (zinc finger with KRAB and SCAN domains 1)
- ZNF277 (zinc finger protein 277)

Decreased expression (100):
- PLK1 (polo like kinase 1)
- ELOVL6 (ELOVL fatty acid elongase 6)
- RTN1 (reticulon 1)
- SERPINI1 (serpin family I member 1)
- MAOB (monoamine oxidase B)
- SLBP (stem-loop histone mRNA binding protein)
- SUB1 (SUB1 regulator of transcription)
- CDKN3 (cyclin dependent kinase inhibitor 3)
- MSMO1 (methylsterol monooxygenase 1)
- TUBB2A (tubulin beta 2A class IIa)
- HACD3 (3-hydroxyacyl-CoA dehydratase 3)
- PNP (purine nucleoside phosphorylase)
- LBR (lamin B receptor)
- ANP32E (acidic nuclear phosphoprotein 32 family member E)
- CYCS (cytochrome c, somatic)
- MELK (maternal embryonic leucine zipper kinase)
- SORBS1 (sorbin and SH3 domain containing 1)
- MAK16 (MAK16 homolog)
- NAT1 (N-acetyltransferase 1)
- FRZB (frizzled related protein)
- PTGDS (prostaglandin D2 synthase)
- RAB5IF (RAB5 interacting factor)
- ABAT (4-aminobutyrate aminotransferase)
- NME1 (NME/NM23 nucleoside diphosphate kinase 1)
- RRM2 (ribonucleotide reductase regulatory subunit M2)
- AKR1B10 (aldo-keto reductase family 1 member B10)
- MYBL1 (MYB proto-oncogene like 1)
- GNAS (GNAS complex locus)
- TPX2 (TPX2 microtubule nucleation factor)
- CDC25A (cell division cycle 25A)
- ICMT (isoprenylcysteine carboxyl methyltransferase)
- COTL1 (coactosin like F-actin binding protein 1)
- PARP2 (poly(ADP-ribose) polymerase 2)
- PLOD2 (procollagen-lysine,2-oxoglutarate 5-dioxygenase 2)
- HSPA1A (heat shock protein family A (Hsp70) member 1A)
- TUBB4B (tubulin beta 4B class IVb)
- HSPH1 (heat shock protein family H (Hsp110) member 1)
- AQP3 (aquaporin 3 (Gill blood group))
- UBE2S (ubiquitin conjugating enzyme E2 S)
- NDUFB6 (NADH:ubiquinone oxidoreductase subunit B6)
- HIGD1A (HIG1 hypoxia inducible domain family member 1A)
- TGFBI (transforming growth factor beta induced)
- SCD (stearoyl-CoA desaturase)
- GPX3 (glutathione peroxidase 3)
- AKR1C2 (aldo-keto reductase family 1 member C2)
- EZH2 (enhancer of zeste 2 polycomb repressive complex 2 subunit)
- ITGB1BP1 (integrin subunit beta 1 binding protein 1)
- KPNA2 (karyopherin subunit alpha 2)
- ATAD2 (ATPase family AAA domain containing 2)
- SCG2 (secretogranin II)
- SRM (spermidine synthase)
- TRIP13 (thyroid hormone receptor interactor 13)
- TUBB2B (tubulin beta 2B class IIb)
- DHCR7 (7-dehydrocholesterol reductase)
- DCK (deoxycytidine kinase)
- CTPS1 (CTP synthase 1)
- MYBL2 (MYB proto-oncogene like 2)
- PDE8B (phosphodiesterase 8B)
- ACSL4 (acyl-CoA synthetase long chain family member 4)
- LAMP3 (lysosome associated membrane protein 3)
- CKS1B (CDC28 protein kinase regulatory subunit 1B)
- SCRG1 (stimulator of chondrogenesis 1)
- CDK1 (cyclin dependent kinase 1)
- SLC35F2 (solute carrier family 35 member F2)
- CIT (citron rho-interacting serine/threonine kinase)
- UCHL1 (ubiquitin C-terminal hydrolase L1)
- UBE2C (ubiquitin conjugating enzyme E2 C)
- RDH11 (retinol dehydrogenase 11)
- STMN1 (stathmin 1)
- CKS2 (CDC28 protein kinase regulatory subunit 2)
- GGH (gamma-glutamyl hydrolase)
- TUBG1 (tubulin gamma 1)
- DHCR24 (24-dehydrocholesterol reductase)
- TMEM45A (transmembrane protein 45A)
- AURKA (aurora kinase A)
- PPIF (peptidylprolyl isomerase F)
- TCL1A (TCL1 family AKT coactivator A)
- CCL2 (C-C motif chemokine ligand 2)
- EBP (EBP cholestenol delta-isomerase)
- CXCL8 (C-X-C motif chemokine ligand 8)
- RCAN2 (regulator of calcineurin 2)
- P3H2 (prolyl 3-hydroxylase 2)
- NPY1R (neuropeptide Y receptor Y1)
- KRT6B (keratin 6B)
- MALT1 (MALT1 paracaspase)
- KRT14 (keratin 14)
- CDC42 (cell division cycle 42)
- HMGCS1 (3-hydroxy-3-methylglutaryl-CoA synthase 1)
- PEG10 (paternally expressed 10)
- CKLF (chemokine like factor)
- RFC4 (replication factor C subunit 4)
- HACD2 (3-hydroxyacyl-CoA dehydratase 2)
- LMO3 (LIM domain only 3)
- CDC20 (cell division cycle 20)
- FABP5 (fatty acid binding protein 5)
- PPIC (peptidylprolyl isomerase C)
- HLA-DQA1 (major histocompatibility complex, class II, DQ alpha 1)
- CCNA2 (cyclin A2)
- CHI3L1 (chitinase 3 like 1)
- GAL (galanin and GMAP prepropeptide)
